Organism: Mus musculus (genes given as human orthologs)
Source: ChEA3 benchmark signatures
Content: genes that go up after a single transcription factor is knocked out, knocked down or overexpressed (GEO study)

Genes (333):
ACADM, ACADSB, ACO2, ADAMTS5, ADAMTSL3, AKAP11, AKR1A1, ALDH3A1, ANGPT2, ANK1, ANTXR1, AP3S1, APPL2, AQP1, ARHGAP35, ARHGEF25, ATP1B3, ATP5F1A, ATP5MK, ATP5PF, ATP6V0E1, ATP6V1A, ATP6V1F, ATP6V1G1, ATRAID,
B2M, BAG3, BICC1, BLOC1S1, BMP4, BNC1, BTF3, BTG1, CALHM5, CALR, CAT, CAVIN3, CBX6, CCDC68, CCNG2, CCNI, CD164, CD200, CD24, CD55, CD81, CD9, CDC42EP3, CDH11, CDH2,
CDO1, CLEC2D, CLK1, CLTA, COL14A1, COL1A1, COL4A5, COMMD3, CORO1B, COX6C, COX7A2, COX7A2L, CPNE1, CRIP2, CTBP1, CTNNB1, CXCL12, CYB5A, CYBA, CYP1B1, DAZAP2, DCTN2, DCTN6, DDAH2, DDB1,
DDX17, DEK, DENND5A, DPYSL2, DSTN, DTX3, DYNC1I2, EFEMP1, EHBP1, EIF4A2, EIF4B, EMB, EPHX1, ETFA, F2R, FABP5, FADS1, FAT1, FBLN5, FHL1, FILIP1L, FLOT1, FOXC1, FSTL1, FZD1,
FZD2, FZD7, GAB1, GABARAPL1, GAS6, GASK1B, GLT8D1, GLYR1, GNAI2, GPAM, GPC6, GPX4, GPX8, GRINA, GSTM2, GSTT1, GXYLT2, H2BC13, H3-3A, HEXB, HIGD1C, HIGD2A, HIPK3, HNRNPA0, HNRNPUL1,
HOMER3, HSBP1, HSD17B4, ID1, ID3, IDH1, IFITM2, IFITM3, IGFBP2, IGFBP3, IK, IL2, IL33, ISLR, ITGB5, ITM2B, ITM2C, JPT1, KPNA2, KRCC1, LAMP1, LAMTOR5, LAPTM4A, LEPROT, LHFPL6,
LIX1L, LRATD2, LRP1, LRRC58, LTBP4, LUM, LXN, LZTR1, MARCKS, MAT2B, METTL9, MGP, MGST1, MID1IP1, MINDY2, MRFAP1, MRPS6, MTARC2, MTCH1, MXRA8, MYADM, MYH10, MYO18A, MYRF, NAA38,
NACA, NBR1, NDFIP1, NDNF, NDRG1, NDUFA6, NDUFS2, NEAT1, NEK9, NENF, NFE2L1, NKAIN4, NME1, NOP10, NPR2, NPTN, NRBP2, NUDT4, OAT, OAZ1, OGN, OMD, OST4, OXCT1, PAFAH2,
PAICS, PAIP2, PAMR1, PAPSS1, PARM1, PAWR, PCBP1, PCBP2, PCDHB17P, PCDHGA10, PCMTD2, PDE5A, PDGFRB, PDLIM2, PERP, PFN2, PIGP, PIP4P2, PKD2, PLA2G4A, PLIN3, PLOD3, PLPP1, PLTP, PMP22,
PNP, POLR2A, POLR2M, PPIC, PRDM6, PRELP, PRKAR1A, PRMT2, PSAP, PSENEN, PSME1, PTGR1, PXK, RAB9A, RANBP9, RASA3, RASL11A, RBP1, RCN2, RECK, REEP5, RERE, RNASE4, RNF145, RNF181,
RNF44, RPL22, RPL22L1, RPL32, RPL7, RPN2, RPS2, RPS7, SCAND1, SCARA3, SCPEP1, SDHC, SELENOK, SELENOP, SEMA3C, SEMA3D, SEMA3F, SERINC1, SERPINB9, SERPING1, SESN1, SFRP2, SH3BGRL, SKAP2, SKP1,
SLC12A2, SLC25A4, SLC44A2, SLC48A1, SLC5A3, SLC66A3, SMIM11, SMIM14, SMOC1, SNAI2, SNX18, SNX3, SPCS3, SPTSSA, STMN1, STX7, SULF1, SUMO2, SURF1, SVIL, SYNPO, TANC1, TCP11L2, TJP1, TMBIM6,
TMCO1, TMEM106B, TMEM176B, TMEM256, TMEM45A, TMEM50A, TMEM98, TPP1, TRAPPC2L, TRAPPC6B, TSEN34, TSPAN3, TSPAN31, TVP23B, TXNDC12, TXNIP, UBE2E1, UBE2H, UBR5, UGT1A10, UQCRH, VEGFD, VKORC1, VNN1, VPS26A,
VPS26C, VPS28, WDR83OS, YPEL2, YPEL3, YWHAE, YWHAQ, ZC2HC1A

Experiment: HEY2 KO MOUSE GSE6526 CREEDSID GENE 1512 UP
